Compound: iloprost
Species: Homo sapiens
Database: DSigDB
Evidence: expression signature from Connectivity Map microarrays

Down in MCF7 cells (2):
- LINC00273 (long independently transcribed non-coding RNA 273)
- TCF3 (transcription factor 3)
